# CPC013 A549 24H-vorinostat-10.0

Organism: Homo sapiens
Source: Enrichr library LINCS L1000 Chem Pert
Set type: genes differentially expressed after treatment with a drug or compound
Resource: https://clue.io/

Up-regulated or higher (76):
- STK10 (serine/threonine kinase 10)
- MTERF3 (mitochondrial transcription termination factor 3)
- NOTCH1 (notch receptor 1)
- MAP2K2 (mitogen-activated protein kinase kinase 2)
- FAM182B (family with sequence similarity 182 member B)
- OLFML2B (olfactomedin like 2B)
- L1CAM (L1 cell adhesion molecule)
- FBXO24 (F-box protein 24)
- GNAQ (G protein subunit alpha q)
- NCR3 (natural cytotoxicity triggering receptor 3)
- LHX1 (LIM homeobox 1)
- IGHM (immunoglobulin heavy constant mu)
- BBIP1 (BBSome interacting protein 1)
- IDUA (alpha-L-iduronidase)
- WSB2 (WD repeat and SOCS box containing 2)
- CCHCR1 (coiled-coil alpha-helical rod protein 1)
- ACTB (actin beta)
- MTMR7 (myotubularin related protein 7)
- CCKBR (cholecystokinin B receptor)
- LEPR (leptin receptor)
- JAK1 (Janus kinase 1)
- TAF4 (TATA-box binding protein associated factor 4)
- RASA1 (RAS p21 protein activator 1)
- VCAM1 (vascular cell adhesion molecule 1)
- NEU2 (neuraminidase 2)
- TCP11L1 (t-complex 11 like 1)
- RTF1 (RTF1 homolog, Paf1/RNA polymerase II complex component)
- ERG28 (ergosterol biosynthesis 28 homolog)
- CA6 (carbonic anhydrase 6)
- NFIB (nuclear factor I B)
- STUM (stum, mechanosensory transduction mediator homolog)
- ALDOB (aldolase, fructose-bisphosphate B)
- EDEM2 (ER degradation enhancing alpha-mannosidase like protein 2)
- HNRNPL (heterogeneous nuclear ribonucleoprotein L)
- ALOX5AP (arachidonate 5-lipoxygenase activating protein)
- MAP3K4 (mitogen-activated protein kinase kinase kinase 4)
- ZNF862 (zinc finger protein 862)
- CCND2 (cyclin D2)
- APBB2 (amyloid beta precursor protein binding family B member 2)
- RAB11FIP2 (RAB11 family interacting protein 2)
- WNT7A (Wnt family member 7A)
- ARHGEF10 (Rho guanine nucleotide exchange factor 10)
- LSM14A (LSM14A mRNA processing body assembly factor)
- GOLGA1 (golgin A1)
- C1QA (complement C1q A chain)
- IGFBP1 (insulin like growth factor binding protein 1)
- ODR4 (odr-4 GPCR localization factor homolog)
- LAP3 (leucine aminopeptidase 3)
- NOL3 (nucleolar protein 3)
- KLHL26 (kelch like family member 26)
- GHR (growth hormone receptor)
- NFKB2 (nuclear factor kappa B subunit 2)
- ZNF91 (zinc finger protein 91)
- CREB3L1 (cAMP responsive element binding protein 3 like 1)
- MEIS3P1 (Meis homeobox 3 pseudogene 1)
- EI24 (EI24 autophagy associated transmembrane protein)
- EMG1 (EMG1 N1-specific pseudouridine methyltransferase)
- CCNA1 (cyclin A1)
- WASHC3 (WASH complex subunit 3)
- ALAS1 (5'-aminolevulinate synthase 1)
- NPY (neuropeptide Y)
- FZD9 (frizzled class receptor 9)
- BCL7C (BAF chromatin remodeling complex subunit BCL7C)
- CFAP298 (cilia and flagella associated protein 298)
- P4HA2 (prolyl 4-hydroxylase subunit alpha 2)
- CCNA2 (cyclin A2)
- ENPP1 (ectonucleotide pyrophosphatase/phosphodiesterase 1)
- CACNA1D (calcium voltage-gated channel subunit alpha1 D)
- NUSAP1 (nucleolar and spindle associated protein 1)
- NPM1 (nucleophosmin 1)
- NBR1 (NBR1 autophagy cargo receptor)
- DSTNP2 (DSTN pseudogene 2)
- EPS8L1 (EPS8 signaling adaptor L1)
- ANKRD26 (ankyrin repeat domain 26)
- NR0B1 (nuclear receptor subfamily 0 group B member 1)
- RASGRF1 (Ras protein specific guanine nucleotide releasing factor 1)

Down-regulated or lower (104):
- AASDHPPT (aminoadipate-semialdehyde dehydrogenase-phosphopantetheinyl transferase)
- ACTN4 (actinin alpha 4)
- ADAM11 (ADAM metallopeptidase domain 11)
- ADAM5 (ADAM metallopeptidase domain 5 (pseudogene))
- ADCY2 (adenylate cyclase 2)
- ADGRE3 (adhesion G protein-coupled receptor E3)
- ADM (adrenomedullin)
- AIMP2 (aminoacyl tRNA synthetase complex interacting multifunctional protein 2)
- ALX3 (ALX homeobox 3)
- AOX1 (aldehyde oxidase 1)
- ARHGAP25 (Rho GTPase activating protein 25)
- ARHGAP33 (Rho GTPase activating protein 33)
- ARMH3 (armadillo like helical domain containing 3)
- ATN1 (atrophin 1)
- ATP6V1D (ATPase H+ transporting V1 subunit D)
- AURKA (aurora kinase A)
- B3GALT1 (beta-1,3-galactosyltransferase 1)
- BBIP1 (BBSome interacting protein 1)
- BHLHE40 (basic helix-loop-helix family member e40)
- BIN1 (bridging integrator 1)
- BLCAP (BLCAP apoptosis inducing factor)
- BMP1 (bone morphogenetic protein 1)
- BMP6 (bone morphogenetic protein 6)
- BSPRY (B-box and SPRY domain containing)
- CABIN1 (calcineurin binding protein 1)
- CAV1 (caveolin 1)
- CCDC15 (coiled-coil domain containing 15)
- CCL5 (C-C motif chemokine ligand 5)
- CCNB1 (cyclin B1)
- CDHR1 (cadherin related family member 1)
- CGGBP1 (CGG triplet repeat binding protein 1)
- CHD3 (chromodomain helicase DNA binding protein 3)
- CHL1 (cell adhesion molecule L1 like)
- COL10A1 (collagen type X alpha 1 chain)
- COL4A6 (collagen type IV alpha 6 chain)
- CRB1 (crumbs cell polarity complex component 1)
- CROCCP3 (CROCC pseudogene 3)
- CTNS (cystinosin, lysosomal cystine transporter)
- CYP1A1 (cytochrome P450 family 1 subfamily A member 1)
- DEGS1 (delta 4-desaturase, sphingolipid 1)
- DENR (density regulated re-initiation and release factor)
- DGKA (diacylglycerol kinase alpha)
- DIRAS3 (DIRAS family GTPase 3)
- DTNA (dystrobrevin alpha)
- EHD1 (EH domain containing 1)
- EHMT1 (euchromatic histone lysine methyltransferase 1)
- EIF1AX (eukaryotic translation initiation factor 1A X-linked)
- EIF4A1 (eukaryotic translation initiation factor 4A1)
- EMX1 (empty spiracles homeobox 1)
- ERAP1 (endoplasmic reticulum aminopeptidase 1)
- ERLIN1 (ER lipid raft associated 1)
- EYA2 (EYA transcriptional coactivator and phosphatase 2)
- FAM149A (family with sequence similarity 149 member A)
- FBXO11 (F-box protein 11)
- FDFT1 (farnesyl-diphosphate farnesyltransferase 1)
- FKBP4 (FKBP prolyl isomerase 4)
- FMO2 (flavin containing dimethylaniline monoxygenase 2)
- FOXF1 (forkhead box F1)
- FUBP1 (far upstream element binding protein 1)
- FUT9 (fucosyltransferase 9)
- GABRA4 (gamma-aminobutyric acid type A receptor subunit alpha4)
- GABRR2 (gamma-aminobutyric acid type A receptor subunit rho2)
- GAPDH (glyceraldehyde-3-phosphate dehydrogenase)
- GCAT (glycine C-acetyltransferase)
- GDI2 (GDP dissociation inhibitor 2)
- GFI1B (growth factor independent 1B transcriptional repressor)
- GMIP (GEM interacting protein)
- GORASP2 (golgi reassembly stacking protein 2)
- GPRASP3 (G protein-coupled receptor associated sorting protein family member 3)
- GYS1 (glycogen synthase 1)
- HBB (hemoglobin subunit beta)
- HNRNPH2 (heterogeneous nuclear ribonucleoprotein H2)
- HNRNPH3 (heterogeneous nuclear ribonucleoprotein H3)
- IL13RA1 (interleukin 13 receptor subunit alpha 1)
- JMJD6 (jumonji domain containing 6, arginine demethylase and lysine hydroxylase)
- JPT2 (Jupiter microtubule associated homolog 2)
- LINC01558 (long intergenic non-protein coding RNA 1558)
- MTCL1 (microtubule crosslinking factor 1)
- NPC1 (NPC intracellular cholesterol transporter 1)
- NTRK2 (neurotrophic receptor tyrosine kinase 2)
- PIGB (phosphatidylinositol glycan anchor biosynthesis class B)
- POLD4 (DNA polymerase delta 4, accessory subunit)
- POP4 (POP4 ribonuclease P/MRP subunit)
- PSORS1C2 (psoriasis susceptibility 1 candidate 2)
- RAB21 (RAB21, member RAS oncogene family)
- RAC2 (Rac family small GTPase 2)
- RECK (reversion inducing cysteine rich protein with kazal motifs)
- RFX5 (regulatory factor X5)
- SEC23A (SEC23 homolog A, COPII component)
- SH3BP5 (SH3 domain binding protein 5)
- SHB (SH2 domain containing adaptor protein B)
- SLF2 (SMC5/6 complex localization factor 2)
- SMNDC1 (survival motor neuron domain containing 1)
- STAT5B (signal transducer and activator of transcription 5B)
- TCERG1 (transcription elongation regulator 1)
- TMCO1 (transmembrane and coiled-coil domains 1)
- TMEM267 (transmembrane protein 267)
- TOP2A (DNA topoisomerase II alpha)
- TP53BP2 (tumor protein p53 binding protein 2)
- UBE2L6 (ubiquitin conjugating enzyme E2 L6)
- VPS72 (vacuolar protein sorting 72 homolog)
- WDR83OS (WD repeat domain 83 opposite strand)
- YME1L1 (YME1 like 1 ATPase)
- ZDHHC6 (zDHHC palmitoyltransferase 6)
